Toxoplasma Gondii Remodels Cis-Regulatory GSE79608 1
Homo sapiens, Enrichr library RNAseq Automatic GEO Signatures Human

Study: GSE79608
Set type: genes differentially expressed between conditions of a GEO RNA-seq study

Up-regulated or higher (250):
ADAMTS1, ADAMTS5, ADCY9, ADGRD1, ADM, ADNP, AHNAK2, AJUBA, AKAP6, ALDH1A1, ALS2CL, ANKRD13A, ANXA1, AOX1, AP1M1, AR, ARHGAP29, ARID3A, ARIH1, ARL6IP5, ARMC9, ARNT2, ATF6B, ATP10D, ATP6V1A,
ATP8B1, BCDIN3D, BCL2L1, BDNF, BTBD9, C1orf198, CALCOCO1, CALHM5, CALM2, CAMK2N1, CAV1, CAV2, CCDC9B, CCN2, CCNDBP1, CCNG1, CDKL1, CELF4, CEMIP, CEP70, CHST5, CITED2, CLIP4, CMKLR2, CNR2,
CNST, COMMD8, COX7A1, CSRNP3, CYTH3, DAAM1, DAB2, DCLRE1C, DDAH2, DHRS3, DKK1, DMPK, DNAJB4, DOP1A, DPP6, DRAM1, DSEL, DYNLT3, DYRK2, EDN1, EML2, EPG5, EPHA4, ERCC4, ETHE1,
EYA1, F2RL2, FAM171B, FAM76A, FBXL17, FEZ2, FGF8, FHL1, FMR1, FRS2, FZD4, GABARAPL1, GABBR2, GABRA3, GBP1, GCNT4, GLS, GNAI1, GPR85, GRAMD2B, GTF2IRD2, HDAC9, HECW2, HLA-DQA1, HSPB7,
INPP4B, INPP5A, IRAG1, KANK1, KCNJ3, KCNMA1, KIDINS220, KLLN, KRT19, LHX9, LMO3, LMO7, LMOD1, LPCAT2, LRRC37A, LRRFIP2, MAB21L1, MACROD2, MAMDC2, MAP2K4, MAPK9, MARVELD3, MGARP, MR1, MTHFD2P1,
MTMR3, MXRA8, MYLK, MYOG, MYPN, NBEA, NBR1, NDST1, NEK7, NEXN, NFAT5, NHLRC2, NIPAL3, NLRP1, NR1D2, NXPH3, OSBP, OSBPL9, OXTR, PAK3, PARD6B, PCDH10, PCDH9, PCDHB1, PDE1C,
PDE5A, PDGFA, PDGFC, PDHB, PDLIM2, PHACTR2, PHLDB2, PINK1, PPARA, PPIL6, PPM1H, PRKG1, PSG2, PSG4, PTGFR, RAB12, RAB30, RAD51C, RALGPS2, REXO1L1P, RIPOR2, RNASEH2B, RND3, RNF141, ROBO2,
RP11-93O17.2, RP4-569D19.5, RP5-994D16.11, RPGRIP1, RPS6KA6, RSRC1, RUNX1, SAMD12, SAMD8, SAMD9, SAMD9L, SAV1, SBK1, SCN9A, SDC3, SEMA3D, SERAC1, SETDB2, SFXN3, SGCD, SHOX, SIM1, SLC14A1, SLC35F5, SLC38A11,
SLC4A1, SMIM14, SOCS5, SPATA18, SPEG, SRGAP2B, SSTR1, STK17A, STK38, STRN3, SYNC, SYPL2, SYT14, TAOK3, TBC1D19, TCP11L2, TIAL1, TLE4, TMTC1, TOX4, TRAM2, TRIM2, TRIM41, TRIM59, TRPM4,
TSPAN31, TTBK2, TXNIP, UACA, UBE2H, UBL3, USP53, VAMP2, VEZF1, VGLL3, WDR26, WDR41, WNT3, WNT5A, XRN1, ZBTB20, ZBTB41, ZDHHC2, ZHX1, ZIC1, ZMAT3, ZNF333, ZNF480, ZNF652, ZSWIM1

Down-regulated or lower (250):
ACACA, ACOT7, ADAM15, ADAMTS12, ADAMTS15, ADAMTS3, ADAMTS4, ADCY3, ADGRA3, AGPAT5, ANK1, ANKH, ANOS1, ANPEP, ATF3, ATP6V0A2, B4GALT5, BACE2, BATF3, BAZ1A, BIRC3, BMAL2, BNIP3, BRI3BP, BZW2,
C17orf58, C19orf48P, C1QTNF1, C2CD2, CA12, CAD, CARD9, CASP2, CCL2, CCL26, CCNE1, CCNE2, CD320, CD83, CDC25A, CDC7, CENPV, CHD1, CHST10, CHST15, CISH, CLSPN, COL4A1, COL4A4, COL5A3,
CRELD2, CTSL, CYP51A1, DCBLD2, DCLK1, DDX21, DIPK2A, DKC1, DLL4, DMD, DNAJC9, DPY19L3, DPYSL4, DUSP6, DYNC2I2, EIF3B, ENC1, ENO1, EPOP, ERRFI1, EXTL2, EZH2, FADS1, FADS2, FAM111B,
FANCA, FASN, FBL, FEN1, FKBP4, FLAD1, FLNB, FMNL3, FST, GAP43, GART, GEMIN4, GEMIN5, GK, GMPS, GNL3, GOLM1, GPD2, GPI, HAS3, HES4, HIP1, HNRNPAB, HNRNPF, HNRNPU,
HOMER1, HSP90AB1, HSPD1, IL13RA2, IL1R1, IL27RA, ILF3, INSIG1, ITGA1, ITPRIP, ITPRIPL1, KCTD12, KDM2B, KLHL21, KLHL23, LARS2, LBH, LPCAT1, LRIG1, LRP11, LRP8, LRRC8C, LXN, MAP3K14, MARCKSL1,
MAT2A, MCAM, MCM2, MCM3, MCM4, MCM7, MDN1, MSH2, MSH6, MTHFD1, MYBBP1A, MYH10, MYO19, NAMPT, NAP1L1, NASP, NCLN, NCR3LG1, NETO2, NFE2L3, NFKB2, NOLC1, NPAT, NRG1, NRP2,
NUCLEOLIN, NUDT5, NUP188, OAS3, P3H2, PAICS, PANX1, PAQR4, PARP1, PDCD11, PDE3A, PDS5B, PEG10, PFKFB3, PFKP, PIM1, PLA2G4A, PNP, POLA1, POLR1E, PPIF, PRKDC, PRPS2, PTMA, RAC3,
RASD1, RBBP8, RCC2, RECQL4, RNF19B, RPP25, RRP1B, RRP7BP, SAMD1, SCARA3, SCD, SCRIB, SECTM1, SEPHS1, SFXN5, SGPL1, SLBP, SLC16A1, SLC17A9, SLC1A1, SLC1A4, SLC20A1, SLC29A1, SLC2A3, SLC2A6,
SLC39A14, SLC39A8, SLC43A1, SLC5A3, SLC5A6, SLC9A9, SLFN11, SOCS2, SPATA13, SPHK1, SQLE, SRSF2, ST6GAL1, STRA13, SYNE2, TAP2, TARBP1, TBC1D4, TELO2, TENT5A, TFRC, THOP1, TLCD3A, TLN2, TMEM109,
TMEM132A, TMEM201, TMEM97, TNC, TNFAIP6, TOE1, TRAF1, TRAP1, TRIM28, TRMT1, TSR1, TUBB, TUBB2A, TUBB3, UCK2, UHRF1, ULBP1, VCAN, WDHD1, WDR76, WLS, XPO5, ZNF267, ZNF638, ZNF672
